TG-100115
Homo sapiens, Enrichr library LINCS L1000 Chem Pert Consensus Sigs

Set type: genes differentially expressed after treatment with a drug or compound
Resource: https://maayanlab.cloud/sigcom-lincs/#/Download

Up-regulated or higher (245):
ERAP2, RNH1, COL6A3, PRMT1, DPYSL2, TMPRSS2, PDLIM1, NUSAP1, ACAT2, AOC1, E2F2, PDIA3, MEPCE, FAM171A1, RHOBTB3, EHF, PRSS3, MMP9, PCDH9, FERMT2, AREG, ANP32E, MARCKS, LRRC17, A2M,
PROM1, BIRC3, CAMK2N1, SLC4A1, SMAGP, LOX, TAF15, PRKCB, WEE1, ENC1, KRT19, ALAD, TARP, SATB2, SCUBE2, CST3, CYCS, PUM2, EPHB2, VCAM1, NPTX2, PPARG, PPM1H, ANXA6, NCAM1,
DAXX, SRC, CD177, PIK3R1, MSL1, DEK, TRAF5, TPSAB1, SRSF1, LGR5, SYT1, IL2RB, IGFBP5, ZNF91, CDH1, STMN2, PNRC1, CGGBP1, FAR2, DMTN, PFKL, RAB15, ASAP2, ELF3, NCAPD2,
SINHCAF, RCAN1, CDCA4, PCYOX1L, S100A7, RASA1, HSD17B11, UBE2E3, LEFTY1, SLC5A6, TSPYL5, BRD2, TUBB, CEACAM6, GRIA2, NR1D2, PTCH1, TMPO, FXYD3, KLK6, ADD3, ARRB2, GDF15, PPOX, PAN2,
IFRD2, CXCL3, DACH1, SH3YL1, UBE2C, ICAM3, DPYD, ITGAL, PTTG1, PTGER3, LGALS3, GGH, GNAS, IKZF1, MYLK, EIF2S3, ST6GALNAC2, MMD, PIGP, TNIP1, PCOLCE, GATA2, ASXL2, HIGD2A, CFLAR,
IDH2, HSD11B2, GUCY1A1, PIP5K1B, MRPL23, ZBTB38, LXN, ERBB3, FYB1, AK4, PLBD1, FAXDC2, PANK3, RNASET2, PPP1R11, KYAT3, ST6GAL1, CARHSP1, ARL6IP5, SLC26A2, CST7, UBE2S, RNF144A, PLAC8, OLFM4,
GALNT12, CDKN2C, EPCAM, LMNB1, RNF167, ATP2B4, CCK, S100P, CXCL12, PEG3, MYB, GANAB, CNN3, HMGB2, TGFBR2, IL6ST, ENO2, LY6G6D, PRPF4, AGR2, STK38, LCN2, ADAT1, EIF5A, ANGPT1,
AGPAT1, RAD23B, PTX3, RPL39L, HLA-DQA1, ACTA2, ADGRG1, CXCL1, BEX1, TRIB2, CNN1, SCD, TMOD1, NPY, HILPDA, NPRL2, ZNF185, GPSM2, STEAP1, TRIP10, AZIN1, CD200, KRAS, SOX9, EYA2,
PI3, PLAT, HBB, SNAP25, ADGRE5, NRGN, NCOA1, HSPA2, PNKP, CDKN1B, IL2RG, ZFP36L2, CXCL2, RARRES1, JUNB, CSAD, TJP2, RBMX, ADCY1, SCNN1A, WDR82, DCP2, ZNF443, AKT3, CRNN,
CCNF, PSIP1, SMC2, TSPAN8, MYO5C, TSPAN6, PRIM1, PKM, EIF5, HNRNPL, MAL, TLE5, CEACAM5, MEIS1, TMED9, VAV3, WSB2, NRN1, TPSB2, R3HDM2

Down-regulated or lower (244):
ABAT ABHD4 ACSL4 ADGRG6 AKR1B10 AKR1C1 AKR1C3 ALCAM AMDHD2 AMIGO2 ANOS1 ARG2 ARHGAP29 ARMCX2 ARMCX3 ARNT2 ASAH1 ASMTL ASS1 AXL BEX3 BGN BMS1 BST2 CALCRL
CARD10 CASP10 CD40 CD44 CD55 CDH13 CDKN1A CDKN2A CFH CHST15 CITED2 CLEC2B CLNS1A CLU COL4A5 COL4A6 COTL1 CPE CPS1 CRABP2 CREM CRYAB CYB5R1 CYP1A1 CYP1B1
CYP3A4 CYP3A5 DKK2 DMD DMPK DNMT3A DOCK4 DOK5 ECHDC3 EDNRB EEF1A2 EIF5B ELAC2 ENAH EPHX1 FBN2 FGFR2 FN1 FNDC3A FOXF2 FST FUT1 GAL GAS6 GC
GCLM GGT1 GJA4 GK GLA GNAI1 GPD2 GPRC5B GRAMD2B GRB7 GREM1 GRHPR GSTA1 GSTT1 HABP2 HOMER3 HPSE HSD17B12 HSPA1A HSPA4L IDE IFI27 IFIT1 IFNAR1 IFT57
IGF2R IL11 IL36G INPP5A IPO13 IRAK1 ISG15 ITPRID2 KCNJ15 KCNN3 KCTD12 KCTD14 KLHL41 LAMP5 LDOC1 LPCAT1 LRPAP1 LSM1 LY96 LYPD1 MAF MAFB MAGEA1 MAGEA12 MAGEA3
MAGEA6 MAMLD1 MAOB MAP3K7CL MCAM MEFV MEST MET METRN MFAP2 MKNK1 MNAT1 MPZL2 MRPS30 MT1E MT1F MT1G MT1H MT1HL1 MT1M MT1X MT2A MTAP MTCL1 MTM1
MX2 NAT1 NECTIN3 NES NKX2-1 NPC1 NPL NR3C1 NXN OPHN1 OSBPL10 P3H2 PAK1 PAPSS2 PAWR PCDH17 PCK1 PELO PIK3CD PIR PLAAT3 PLCB3 PLEKHB1 PLEKHM1 PLK2
POLR3G POPDC3 PPFIA1 PPIF PPP1R7 PROCR PSMD10 PTHLH PTPRZ1 PUDP PXDN RAB38 RABGGTB RASIP1 RBM34 RBPMS REG3A RGCC RGS13 RHOQ RPS4Y1 RPS6KA2 RSF1 SCG5 SDF2L1
SEL1L3 SERPINE2 SGK1 SLC16A2 SLC30A1 SLC33A1 SLC38A1 SLC38A4 SLC38A6 SLC46A3 SLC4A4 SLCO3A1 SLFN12 SNF8 SOAT1 SPAG9 SQSTM1 SSX1 STAP2 STK17A SULT1C2 SUSD5 TCN2 TCTN2 THBD
TIMM22 TLR2 TLR4 TM4SF4 TMEM47 TNFRSF11B TNFRSF25 TOB1 TPD52L1 TRAF3IP2 TTN TUSC3 TYMP UGT2A3 UPP1 UVRAG VAMP8 ZHX2 ZNF552
